AB-04-HG24_0.1uM
Homo sapiens, Harmonizome dataset NIBR DRUG-seq U2OS MoA Box Gene Expression Profiles

Dose=0.1uM (Novartis)

Set type: drug perturbation
Association: gene-drug perturbation associations by differential expression of gene following drug perturbation
Measurement: gene expression by RNA-seq

Increased expression (4):
- ARF6 (ARF GTPase 6)
- PMEPA1 (prostate transmembrane protein, androgen induced 1)
- SLC6A2 (solute carrier family 6 member 2)
- SEMA4A (semaphorin 4A)

Decreased expression (1):
- JPT1 (Jupiter microtubule associated homolog 1)
